Organism: Homo sapiens
Source: Harmonizome dataset NIBR DRUG-seq U2OS MoA Box Gene Expression Profiles
Set type: drug perturbation
Association: gene-drug perturbation associations by differential expression of gene following drug perturbation
Measurement: gene expression by RNA-seq

Increased expression (3):
- VAPA (VAMP associated protein A)
- TMSB10 (thymosin beta 10)
- RPL11 (ribosomal protein L11)

Decreased expression (2):
LLGL1, DGKZ

Gene list: BA-34-BQ43_0.01uM
Dose=0.01uM, Azd-1152hqpa, Aurora-C (ARK3) Kinase Inhibitors;Inhibitors of Signal Transduction Pathways;Aurora-B (ARK2) Kinase Inhibitors;Antimitotic Drugs targeting AURKC, AURKB (Novartis, 16007391)
Link: https://pubchem.ncbi.nlm.nih.gov/compound/16007391
